Menadione_NCI-H2030
Homo sapiens, Harmonizome dataset Tahoe Therapeutics Tahoe 100M Perturbation Atlas

Menadione perturbation in NCI-H2030 cell line (Tahoe Therapeutics)

Set type: drug perturbation
Association: gene-drug perturbation associations by differential expression of gene following drug perturbation
Measurement: gene expression by RNA-seq

Increased expression (100):
AKAP12, POTEF, CYP1B1, HSP90AB1, MYOF, LPP, CXCL8, ITGB1, ROBO2, PDLIM5, SAMD4A, TPM3, TXNRD1, EDIL3, MCL1, FTH1, NCEH1, ZFAND3, GLS2, ASPH, RASSF8, HSP90B1, EXT1, FAM107B, TBC1D8,
CTNNA1, KTN1, HSPA8, SPTBN1, DYNC1H1, ADAM17, LDHA, ELL2, PDIA6, NPM1, BNIP3L, IER3, MACF1, YME1L1, FXR1, ATXN1, GBE1, KIF5B, RICTOR, YWHAZ, ETS1, TFPI, SNX9, FNDC3B, GAPDH,
RUNX1, ERRFI1, SOD2, HNRNPA2B1, TIPARP, SLC4A7, BIRC3, NAV3, CD109, EIF3A, VMP1, NUP58, HNRNPA1, DSCAM, HSPA9, PLOD2, USP34, PPFIBP1, SPIRE1, SERPINE2, CCNL1, SEMA3C, CAMTA1, NAMPT, ACTR3,
NHSL1, SEC31A, SFPQ, CALR, ARHGAP26, DST, KIAA0319, SMAD3, MATR3, PDIA3, GOLGA4, EIF4G2, HIBADH, RPL3, ZSWIM6, AP3B1, VPS13B, ASCC3, PCNX1, MYH9, COG5, HNRNPU, PPP1R15A, TTC3, CDKAL1

Decreased expression (100):
TMSB10, MT2A, FTL, PM20D1, VIM, TFPI2, RPL23, HDAC9, IGF2, RPL36, PTMA, BHLHE40, RPL37A, THSD4, RPL26, RPS19, RPLP1, BICC1, HSP90AA1, CAVIN1, RPS27A, RPL35A, RPS3, SLC38A2, CITED2,
RPS29, KCNQ5, FGB, MKLN1, KLF6, FLNB, IGFBP4, RPL19, FGG, NEBL, RAD21, RPL8, MAP4K5, LMNA, GRAMD1B, RPLP2, CSGALNACT1, BABAM2, RPL32, PDE4D, ARHGEF28, RPS12, SERF2, HMGA1, ACACA,
RERE, RPL12, RAD51B, RPL18, PARD3, RPS4Y1, RCC1, KYNU, RPL37, GNB1, NTM, TPD52, RPS21, ROMO1, SLC25A5, RHOA, FGA, RSL1D1, TBC1D5, RPL34, RPL36AL, HMGB1, ASAP1, IST1, NUCKS1,
KCTD9, RPS14, MTHFD1L, SCD, SYNE2, PABPC1, COX6A1, RNF213, ACTG1, RPS27, EFNA5, MSRB3, WASF2, COX6C, MBNL1, RPL31, NCAPD2, CMIP, BASP1, GPRC5A, AHR, YBX3, RBMS3, NPR2, COL4A5
